TMEM41A
Homo sapiens, CM4AI KOLF21J CRISPRi Gene Perturbation Atlas, Harmonizome

Up-regulated genes (200):
ABCA4, ACSL5, ADAM12, ADAM2, AGXT2, AKR1B15, ALOXE3, ANAPC15, ANKRD2, ANKRD22, ANKRD53, ANXA10, ATOH7, ATP6V0D2, BCLAF1, BIN2, BRPF1, C11orf65, C11orf96, C12orf71, C1QL4, C4orf17, C8orf74, CAPNS1, CARD8,
CASQ1, CCDC83, CCL27, CCNA1, CCNE1, CD3E, CDAN1, CELF6, CENPE, CENPO, CFAP74, CHI3L2, CHRM1, CKS2, CLDN34, CNTF, COMP, CPA3, CPHXL2, CSAG2, CSF2RB, CSNK2A3, CTCFL, CUL5, CYP3A43,
DAPP1, DCDC2B, DEFB108B, DENND2D, DLK2, DNAH11, DOP1A, DYTN, ECI1, EDN1, EDN2, ERLN, ERVV-1, EXOC3L4, FABP6, FAM50B, FAM90A11, FGF22, FHOD3, FOLR1, FOXP3, GALP, GAST, GFRA3, GGN,
GIPC3, GJA8, GJB1, GJB5, GOLGA6D, GOLGA8M, GPR55, GPR84, GRWD1, GSTT2, GSTT2B, H2BC12L, H2BC17, HSFX4, HTR1B, IFNE, IGFBP1, ITGBL1, JAML, KCNN4, KLHL6, LCN1, LOC124901449, LSP1, LY6G6C,
LYZL1, MAGEB2, MAN1B1, MARCHF9, MAS1, MB, MIA, MIS18A, MME, MRO, MYH2, MYO1G, MYO7A, MYOCOS, NANOGNB, NAPSA, NDST4, NELFA, NOD2, NPIPB9, NTRK1, NTSR1, NUPR1, OCM, ODF4,
OLIG1, OPN1LW, OR14A2, OR1R1, OR56A3, OR5P2, OR9H1, OVOL1, P3H2, PAGE4, PARP3, PITX2, PLA2G4D, PLAGL1, PLSCR2, PMCH, PNLDC1, PRAP1, PRDM4, PRKACA, PRR23A, PRSS22, PTGFR, PVRIG, RAB33A,
RBM20, RMND1, ROBO4, RPS28, SAA1, SBSN, SCRT2, SEL1L2, SERPINB8, SIKE1, SLC26A1, SLC26A9, SLC28A1, SLC46A3, SLC47A2, SLC5A9, SLX1B, SMIM22, SMPD1, SPATA4, SPINK13, SPMAP1, SQSTM1, SSTR1, ST6GALNAC1,
TCAP, TCEA3, TEKT2, THSD7B, TM4SF4, TMC2, TMEM121, TMPRSS4, TNC, TOPAZ1, TPPP3, TPSB2, TREH, TRIM50, TTC16, TXLNA, TXLNB, USP26, VIT, VSX2, XKR6, YWHAE, ZAP70, ZCCHC14, ZNF175
